Organism: Homo sapiens
Source: Enrichr library MCF7 Perturbations from GEO
Set type: genes differentially expressed in MCF7 cells after a perturbation
Resource: http://www.ncbi.nlm.nih.gov/geo/

Up-regulated or higher (236):
GABARAPL2, CDIPT, H1-0, SULF2, FZD6, HSPE1, NQO1, TAP1, MAFB, BTG2, PARK7, PANK1, TMSB10, B2M, FLNA, PRDX4, SFN, ATP5PF, NXF1, COX8A, CREG1, DCAF6, XPC, MRPL49, S100A13,
LAPTM4B, PNRC1, CTSL, DYNLL1, TP53INP1, TRIAP1, ZFAS1, BCAP31, GDF15, RAD51C, INPP1, EI24, EIF5, NDUFAB1, ERH, ATP5MK, ATP6V0C, ORMDL2, KITLG, EIF4G2, POLR2K, PLP2, MOSPD1, MLEC, PCNA,
FAS, IER5, ABHD3, PFDN5, TFF3, FXYD3, NCOA4, GTF2B, RPL36A, POLR2L, ATP6AP2, RPS13, MTCH1, ITM2B, ATOSA, PPM1D, FBXO22, CA2, ARL6IP1, MTRES1, AK3, NDUFB9, PDIA6, MDH2, ZNG1A,
COX7C, UQCRQ, YBX1, ANXA4, ERP29, AMZ2, TLCD1, STOM, CDKN1A, TIMP1, FDXR, HSPA1A, TMED9, CCNG1, MLF2, DAD1, SUMO3, TOP1, TNFRSF10B, CUTA, E2F7, NHP2, ARPC2, RPL29, S100A11,
RPIA, ALDOA, ISCU, GCH1, RBX1, MT-CO2, DLST, RPS8, SDC4, ATP5MJ, NDUFA13, H2AC19, UBL5, TP53I3, RPN1, COXFA4, DDOST, NDUFB5, ID2, UQCRH, YPEL5, MT-ND3, NANOS1, APP, AP3S1,
NME1-NME2, TIGAR, NINJ1, H3P6, CDK2AP1, SESN1, AEN, ATP5MG, HLA-A, SSR4, EED, PGRMC1, HES6, C12orf57, KLF10, RRM2B, PPIB, RNASEK, P4HB, G6PD, SERINC5, SAC3D1, GADD45A, PRR13, ATP6V1E1,
CD81, ERGIC1, NDUFC1, LGALS1, OST4, TMBIM6, RPS26, S100P, NOPCHAP1, APRT, HMGN2, COX7B, MT-ND4, RPS14P3, FAU, LY6E, NICOL1, COX16, AP1S1, FTH1P5, DDB2, PTP4A1, RAP2B, H3-3B, ZKSCAN1,
FTL, PFN1, HSPA1B, NPTN, EEF2, CD63, SLIRP, PNP, ODC1, PSAP, PSMA6, NDUFS5, BAX, PRDX1, EIF2B2, SELENOS, TFRC, MRPL33, HMGN3, POLR2J, MRPS6, CHTF8, GPD1L, HSBP1, SNRNP25,
ZC3HAV1, NDUFB11, NUCLEOLIN, TMEM258, DBI, SOD1, RPN2, COX6B1, NEDD8, SPINT2, MT-CO1, TMA7, COX7A2, BLOC1S2, TAX1BP3, MRPS24, RPS27L, NDUFS6, RPS5, RPL27, ARPC1B, ANKRA2, APPBP2, OAT, RPL11,
MT-ND2, DPM1, SUB1, TYMS, TMEM14A, CRELD2, GPR87, HACD3, PABPC3, TUBB3, POM121C

Down-regulated or lower (364):
DBF4, PPP3CA, MLPH, MT2A, NOB1, RAD21, SRSF10, BRIP1, PSMC2, AURKA, ID1, HAT1, PRIM1, INTS8, GOLPH3, CCT2, SOCS2, SEMA3C, CXXC5, IRF2BPL, RFC3, VMP1, UBC, STARD7, MAT2A,
NARS1, CBX4, ORC3, PTP4A2, EIF3E, SBDS, RPS6KB1, MRPS18B, TRMT112, TRIB3, RFC4, EMC2, MCM2, NONO, MIR21, GGCT, IMP3, C17orf58, TARS1, GNL3, UBE2S, TMSB4X, MMADHC, GATA3, VAV2,
RPL6, NUP107, NDC80, RHOBTB3, H2AZ1, SLC25A32, TFF1, NMD3, TUBB, RRS1, FAM217B, CCT3, STIP1, RPS18, IMP4, PSMC6, PDCD10, EIF3D, DARS1, NAE1, KRT80, CDV3, GTF2H2, ZNF217, IARS1,
NRCAM, PCBP1, PTRH2, CBX1, TPX2, RPS3, BEX3, ZCCHC8, MAPK6, RPL3, ANP32B, UBE2C, MRFAP1L1, TMEM138, TRIM37, NIFK, EIF4A2, NUP35, PMPCB, RSRC2, DHX15, RBM39, SLC38A2, PRC1, DDX1,
SYNCRIP, CRIP2, LOC100506847, ESRP1, HNRNPF, SLBP, IRS1, UQCRFS1, IER2, PPIL3, LARP1, RDX, CSTF1, RRP15, DEK, SACK1D, IER3, BCAS2, GLRX2, USP1, HJURP, NT5C2, MAEA, PAICS, TTK,
PPP1CC, PDF, TRIM16, XBP1, TCERG1, EBAG9, SNHG8, RPF2, DLD, LPCAT1, AZIN1, PBK, SRSF2, ITPRID2, NR2F2, APEX1, VPS72, PTGES3, MAIP1, LMBR1, PRMT6, RRN3, NCAPG2, CDK4, PSMD14,
RPL23A, ACTB, SMIM15, CLIC1, HEATR6, TUBD1, BOD1, ADNP, KLF4, AFG3L2, ANLN, EGR3, NPM1, PLEKHF2, RAD51AP1, PRPF3, SRSF1, RPL7L1, CCT5, EIF3CL, SRSF3, PWP1, BUB3, HSPB1, BUB1B,
ZNF410, LINC01003, UBL4A, AMIGO2, SDC3, DDX5, SHLD2, NELFCD, IVNS1ABP, MTERF3, KIF20A, RNPS1, MRPL14, ZNF706, CD24, MELK, MRPL16, DKK1, MSH2, ERRFI1, BMI1, TOB1, PAPOLA, GMNN, RPL36AL,
SMAP1, MYO5C, DCPH1, HNRNPDL, UCK2, TUBA1C, MORF4L1, HNRNPA1, MRPL3, PSMC1, DDX39B, EEIG2, PNMA1, MRFAP1, RERG, MCM7, DDX47, RBM23, PRR11, AARS1, PSMG1, NOP58, LYSET, TSPYL5, RUMY4,
SYTL5, DAP3, NUP85, SNRPD1, TOPBP1, NBN, DDX17, PSRC1, MRPL15, NSUN5, KPNA2, OSR2, SMC4, DNAJB1, SACK1B, DDX39A, HERPUD1, RAN, NOC3L, CCNA2, MT1H, NET1, MTHFD1, UBA2, AREG,
TATDN1, PUF60, RACGAP1, GDI2, USP10, DLGAP5, PCMT1, SMNDC1, INTS2, POP7, GRHL2, GARS1, ARMCX6, WDR3, HSP90AA1, SH3BP5, MAD2L1, ZWINT, YTHDF1, H2AX, RMND1, PSMG3, PARP2, NOL11, RMI1,
RPL30, SLC6A14, TAF7, XPOT, MREG, UBE2T, EXOSC8, AMD1, HIF1A, PUS7, CDCA4, RPP40, PHB2, NRIP1, INTS13, CDKN1B, DOK7, DIABLO, PFKFB3, DCTPP1, GAPDH, SPIN1, DKC1, TRMT11, SMIM26,
DDX21, CHTOP, SNRPA, RRM2, SF3B1, TXNIP, SOX4, PMEPA1, CCNE2, MYC, CREB3L4, TPD52L1, CTCF, ZNF146, PLK2, NOTCH2NLA, KRT18, ATIC, TMPO, FBXO5, ACTG1, ASNS, ACKR3, ZFP36L2, ARF6,
UTP18, EIF2S2, UNG, MRPL27, ID3, SERBP1, ILF2, RPL4, NHERF1, LEO1, CCNB1, C2orf69, SLC3A2, SLC38A1, CCT4, CEP55, EIF4B, IER5L, MRPS23, MARS1, PRPF4, CDT1, WBP11, RAB8A, C19orf48P,
TMEM60, LINC00623, DNAJA1, PSMG2, MRPS2, TUBA1A, NIF3L1, POLR2B, ABCE1, CENPA, TNFRSF12A, RPL41, DNAJA3, ATF4

Set: Doxorubicin GSE19638 mcf7:143
Study: GSE19638
